Gene set: A549 BISINDOLYLMALEIMIDE IX 1ΜM 24H
Species: Homo sapiens
Database: Enrichr library Sciplex Drug Perturbation Signatures 2025
Set type: genes differentially expressed after treatment with a drug or compound
Resource: https://jaspar.elixir.no/

Up-regulated or higher (500):
FUCA2, AOPEP, ATP6V0E1, SFXN1, CDC42, SLC35E3, COX6B1, EPHX1, HNRNPR, HADHA, EIF4B, EIF3I, GALE, HOMER2, RAD51B, SLC75A1, TRIM14, ISOC2, RABGAP1L, PCGF6, PHACTR4, SLC4A7, UBE2Z, GAPDH, FAU,
G3BP1, SPPL3, UCHL1, CCNI, EPS15, APAF1, FKBP4, IGF2BP3, COTL1, ZNF786, EREG, APLP1, SCFD2, RABEP2, ACTG1, TCP11L1, GRWD1, EIF4G3, ARL6IP1, PLP2, PABPC1, TMCO1, YWHAB, AGR2, IRAK2,
SFSWAP, EFNA5, MBD4, RFWD3, CYB5R3, SBNO1, SCAMP2, NDUFAF2, SETD2, CLU, IGFBP4, HSP90AB1, SLC38A1, MLXIP, ZFP36L2, DNAJC9, MORC4, CAVIN1, PRMT7, TUBA1B, PDS5A, STK24, MYO19, EPN1, COX5A,
COXFA4, LRP8, DCAF1, WDR45, NOP58, TMEM94, ZNF43, F2R, TUBB, COX8A, KRT18, ATAD2, FLNB, TXN2, KRT7, PRIM2, SNRPD2, PPM1D, STAT1, SRPRA, B4GALT4, SLC7A11, MGME1, ANKRD10, USP37,
SPRED2, ANXA2, TRIM16, CLIC4, RAB27B, DDX56, ANXA1, BSG, PRKCA, TOPORS, RAD18, SUMO2, LMAN2, KNTC1, DDX42, MGST1, TRIM28, COL5A2, RPL39, ATP2A2, EGFR, NAA15, TMX1, IMMT, BAZ1A,
TRIP11, FRS2, DDX11, RBPJ, CCDC18, FAT1, KIF1B, BRCC3, PTPRM, GLIS3, TOP2A, ALG3, RPL35, CAPZA1, BCAR3, SDC1, CTNND1, POTEF, CIAPIN1, SLC7A5, DIAPH2, VEZT, PDIA6, TK1, CLSPN,
ARL3, VPS13B, ARHGAP35, GEMIN5, CDK4, YIPF5, TUFM, HSP90AA1, SFPQ, SUPT16H, PRKDC, SERPINE1, RPS2, GPX2, CLTCL1, PUS7, TNS3, RPS3, SYNE2, AHNAK2, EDEM3, ELOVL2, PRG2, GNAQ, MUSK,
BLTP3B, VGLL4, EIF5AL1, MGRN1, NCAPD2, TAGLN2, RBMS1, NR2C1, ACTN1, KMT2C, HEATR1, TNFRSF12A, MYH10, PLEC, VPS72, GNPDA1, CNTNAP3, TMPO, KRT81, TNRC6A, MEIS2, C5, SLC35F3, DENND1A, S100A11,
TTL, DNAJC10, RPL18, H2AZ2, NUP210, ESYT1, LDHA, XPO1, COP1, ABHD12, AKR1B1, PDZD8, ANP32A, RPS8, FBXO42, COX4I1, CCDC137, TPI1, SPIRE1, PCMT1, SHKBP1, TGOLN2, DIS3L, AKR1C3, RDX,
TRIM38, DAND5, CADM1, ACTN4, ASPM, GTF2H3, METTL6, FKBP10, MBOAT7, LDHB, RPL13A, FBXO46, NT5C3A, CAP1, NFIA, INSR, SLC35B4, OSBPL1A, CACUL1, KARS1, BCAT2, GALNT10, RHOQ, ITGB3BP, USP34,
ROCK1, NCEH1, HNRNPA2B1, JPT1, SCD, GPC6, PRDX4, KCNH8, EIF4G1, COMMD10, KIF11, EXOC4, HMGCS1, APRT, LOC112694756, ARHGDIA, RPL32, HACD2, SERPINA2, PLCH1, FOSL2, RUNX1, PFN1, ARHGEF1, SMIM44,
RHOA, KRT8, PIGF, UQCRC1, SCAP, RPL31, LDLR, PPIA, PSMD5, MAP1B, CHRNA5, LRIG3, ATP5MC1, AAGAB, CRTC3, DPY19L4, GNA12, ITPK1, ATP1B1, SREBF1, WDR75, MBOAT2, GDI2, TFAP2A, PHPT1,
ATP6AP1, SKA2, TMPRSS4, NLN, RPS5, LIN52, CELF1, ADAM15, PPP2R5E, DUSP16, ATXN2, IPO5, UBL4A, KIFC3, PTGES2, HELZ, XRCC5, KDELR2, ZNF609, FLNA, DST, ACACA, FTL, RABL6, ASF1B,
DENR, ATRX, FAM114A1, NTRK3, CLPTM1, BRIP1, EVPL, ALDH3A1, DOCK5, C3, RPL27, AFTPH, CANX, SLC25A12, RTTN, NONO, CD151, COPB1, TMC5, PRXL2A, SNRNP70, CMTM8, DIDO1, KDM4B, BDP1,
VDAC1, SEC61A1, RRM1, BZW2, FTO, ZBTB11, NPEPPS, CEP20, PLCE1, NAP1L1, SNX24, ZC3HAV1, BRCA2, EEF2, ABCA3, UBE2D3, BCAS4, TRAM1, CLSTN1, GCLM, UBTF, RC3H2, AHCYL1, ANO6, CENPP,
TTC7A, S100A6, MYO9A, CLTA, GNPAT, NME1, ANAPC5, PCSK6, GRAMD1B, MCCC1, FKBP1A, GSTP1, DDX24, PDE8B, TCOF1, TGFBI, AKR1C1, EFTUD2, SKP1, SSR1, VCP, YARS1, NPC2, ADAM10, PCLAF,
TULP4, NHP2, ABTB3, XRCC6, GIGYF2, ZNF281, TTC27, PPIB, ETV5, GID4, MBTD1, SMC5, CALR, HIVEP1, TCF7L2, TAOK1, COX6A1, MTPN, ZFP36L1, DGLUCY, CEP152, RACK1, UBR5, CNOT1, DSTN,
LAMA5, DNA2, RPS19, ANXA4, RPS14, RSL24D1, RNF10, ATP5F1A, NELFB, OGT, KIAA0319, RPL29, RDH11, KPNA2, LAPTM4B, PDE4B, MICAL3, EMC10, TSC22D2, RAB33B, FGFR4, DIS3L2, SRC, NUCB1, MELK,
PI4KA, CCND1, ALKBH5, LRP6, CHD9, CTSB, CEP128, AFAP1, ENO1, S100A10, AKR1B10, MAP3K21, RTN4, RPS21, RPSA, MTF2, EZH2, PKM, PRKAR2A, RPL5, B3GALNT2, PHF12, FBN2, IGSF1, RPLP1,
DYNC1H1, LIN54, ENSA, CLDN2, AKR1C2, KDELR1, NSD1, HECTD1, ARHGAP11B, NAT8, WNT7B, SSR4, EXT1, SPTBN1, BRCA1, GGNBP2, STIP1, TLN1, RPL15, DBI, AREG, KIF2A, OGDH, CCT3, GLI2

Down-regulated or lower (500):
ABCB7, ABCC2, ABCC3, ABHD3, ACSL3, ACTR10, ACTR2, ACYP2, ADAMTS10, ADAR, ADPGK, AGFG1, AHNAK, AKAP10, AKAP13, AKT3, ANAPC11, ANAPC16, ANK3, ANKMY1, ANKRD26, ANKRD33B, ANXA7, AP1G1, AP2A2,
AP3B1, APBB2, AQR, ARHGAP12, ARHGAP18, ARHGAP24, ARHGAP26, ARHGAP42, ARHGAP5, ARHGEF28, ARIH1, ARL15, ARMC9, ARMH3, ARRB1, ASCC3, ASPH, ASXL1, ATE1, ATG5, ATM, ATN1, ATRN, ATXN1, ATXN10,
AVL9, AVPI1, BABAM2, BAIAP2L1, BBS4, BCAS3, BCL2L1, BICDL1, BIRC6, BMP6, BMPR1B, BRAF, BRD4, CACNA1D, CAMK1D, CAMK2G, CAMKMT, CAPN2, CAPZB, CARMIL1, CATSPERB, CCDC57, CD55, CDC123, CDC42BPA,
CDC42SE2, CDKAL1, CEACAM6, CENPE, CERT1, CFDP1, CHCHD3, CHD3, CHKA, CLASP1, CLASRP, CLIP2, CNKSR3, CNNM1, CNNM2, CNTN1, COG5, COL4A3, COL4A5, CP, CRACD, CRLF3, CRLS1, CSGALNACT1, CSNK1A1,
CTBP2, CTNNA1, CTSD, CTTNBP2NL, CUL3, CUX1, CYB5B, CYFIP1, DAPK1, DARS1, DCAF10, DDX46, DEAF1, DGKH, DHX30, DHX32, DYM, DYNC1LI2, DYRK1A, DZIP1, EGLN1, EHBP1, EIF2S2, ELF2, ELMO1,
EML2, ENOSF1, EPC2, EPDR1, ERBIN, ERC1, ERRFI1, ETFA, ETV4, EXOC2, EXOC6, EXT2, EYA3, FAM107B, FAM13B, FAM168A, FAM168B, FAM177A1, FAM222B, FBXL17, FBXL20, FBXO17, FBXW11, FBXW4, FGFR1,
FGG, FMN1, FN1, FOSL1, FOXJ3, FOXK1, FOXK2, FOXO1, FOXP1, FRMD3, FUT8, FZR1, GABRB3, GALK2, GALM, GALNT15, GAREM1, GATAD2A, GATAD2B, GCNT2, GFPT1, GPAT3, GPCPD1, GPHN, GPRC5A,
GSR, GULP1, H1-10, H3-3B, HADHB, HDAC8, HERC4, HGD, HIF1A, HIP1, HLCS, HSF1, HSPA5, IGF2BP2, IGSF11, INTS9, INVS, IP6K2, IQGAP1, IQGAP2, ITFG1, ITGB1, ITSN1, JMJD1C, JUP,
KAT6B, KDM3B, KHDC4, KIF13B, KLF3, KPNA1, KPNA6, KYNU, LARGE1, LARP4, LATS1, LATS2, LCLAT1, LGALS12, LIMCH1, LINGO2, LLGL2, LMNA, LONRF2, LPGAT1, LRMDA, LRRC28, LRRFIP2, LRRK2, LSM14A,
LTBP1, LTBR, LUC7L3, LYN, MACO1, MACROD2, MAML3, MBNL1, MBTPS1, MCU, MDFIC, MDM2, MED13L, MEF2A, MEGF9, METTL16, MINK1, MISP, MKI67, MKLN1, MLPH, MMAB, MON2, MPRIP, MPZ,
MTA3, MTCL1, MTHFD1L, MTUS1, MYO18A, MYO1D, MYO1E, MYO6, MYRF, NBEA, NCKAP1, NCOA2, NCOA3, NECTIN2, NEK9, NFAT5, NIPA1, NOVA1, NPAS2, NPLOC4, NPRL3, NQO1, NRG1, NSD3, NT5C2,
NTN4, NUAK1, NVL, OPA3, P4HA3, PACS1, PAFAH1B1, PAN3, PAPPA, PARK7, PARN, PCDH9, PCDHB16, PCED1B, PCSK5, PDE10A, PDE1C, PDE4D, PDE7A, PDE8A, PER2, PHLPP2, PIBF1, PIK3CB, PIKFYVE,
PIP5K1A, PISD, PITPNM2, PLA2G4A, PLCB4, PLEKHH2, PM20D1, PNISR, PPARA, PPCDC, PPP1R13B, PPP1R21, PPP4R3B, PPP6R3, PRKACB, PRKAG1, PRPF38B, PRR14L, PSD3, PSMC3, PSME4, PTGS2, PTK2, PTP4A1, PTPN4,
PTPRJ, PTPRK, PVR, PXMP2, RAB1A, RAB6A, RABEP1, RAI1, RALGAPA2, RALGAPB, RAPGEF2, RARRES1, RASAL2, RBFOX3, RBM39, RBM47, RBM6, RBPMS, RFX7, RHBDD3, RHOF, RILPL1, RIN2, RIOK3, RNF115,
RNF138, RNF145, RNF149, RNF216, RNF38, RPL19, RPL27A, RPL37, RPL8, RPLP0, RPS9, S100A4, SCAF11, SCAF8, SCAI, SEC63, SECISBP2, SEPTIN10, SEPTIN6, SERBP1, SETX, SEZ6L2, SF3B1, SHANK2, SHLD1,
SIPA1L1, SIPA1L3, SLA2, SLC12A6, SLC20A2, SLC22A23, SLC23A1, SLC30A6, SLC39A11, SLC6A4, SLC7A6, SLCO3A1, SLTM, SMAD2, SMC6, SMG6, SMIM14, SMOC1, SNAP25, SOCS5, SOCS6, SOS1, SP3, SPAG9, SPATA6L,
SPECC1, SPG7, SQSTM1, SRGAP1, SRPK2, ST6GAL2, ST8SIA4, STAT3, STAT5B, STX6, STX8, SUGP2, SUMF2, SUPT3H, SVIL, SYT1, SYT17, TAF1, TANC1, TANC2, TANGO6, TANK, TBC1D4, TBC1D8, TBL1X,
TC2N, TCF12, TESC, TFCP2, TGFBR2, TGIF1, THADA, THEM4, THSD4, THSD7A, TLK1, TMCC1, TMEM156, TMEM44, TMOD3, TMSB10, TNFRSF10B, TNPO1, TNPO3, TNRC18, TNRC6B, TOR1AIP2, TP63, TPM1, TRAF3,
TRAK1, TRAP1, TRIO, TRPC1, TTBK2, TTC17, TTC28, TUG1, TUSC3, TXNRD1, UBC, UBE2E1, UBE2K, UBE3C, UBQLN1, UBR3, UIMC1, UNC13B, UNC5D, USP14, USP24, USP32, USP47, USP53, UST,
UTRN, UTY, VMP1, VPS13A, VPS13D, VPS54, WAC, WDR35, WDR43, WRN, WSB1, WWOX, WWTR1, XPO7, XPR1, YME1L1, ZBTB20, ZBTB38, ZFAND6, ZFP14, ZFR, ZMIZ1, ZSWIM6, ZZEF1, ZZZ3
